Set: Tomivosertib_CHP-212
Species: Homo sapiens
Database: Harmonizome dataset Tahoe Therapeutics Tahoe 100M Perturbation Atlas
Description: Tomivosertib perturbation in CHP-212 cell line (Tahoe Therapeutics)
Set type: drug perturbation
Association: gene-drug perturbation associations by differential expression of gene following drug perturbation
Measurement: gene expression by RNA-seq

Increased expression (100):
- TLE4 (TLE family member 4, transcriptional corepressor)
- VCL (vinculin)
- EIF1 (eukaryotic translation initiation factor 1)
- ZSWIM6 (zinc finger SWIM-type containing 6)
- AKAP12 (A-kinase anchoring protein 12)
- VMP1 (vacuole membrane protein 1)
- FERMT2 (FERM domain containing kindlin 2)
- PTPRD (protein tyrosine phosphatase receptor type D)
- LIMA1 (LIM domain and actin binding 1)
- LGR5 (leucine rich repeat containing G protein-coupled receptor 5)
- GLCCI1 (glucocorticoid induced 1)
- SCN9A (sodium voltage-gated channel alpha subunit 9)
- MBD5 (methyl-CpG binding domain protein 5)
- RPS6 (ribosomal protein S6)
- NFAT5 (nuclear factor of activated T cells 5)
- FNDC3A (fibronectin type III domain containing 3A)
- PLPP1 (phospholipid phosphatase 1)
- GBE1 (1,4-alpha-glucan branching enzyme 1)
- BPTF (bromodomain PHD finger transcription factor)
- SYNPO2 (synaptopodin 2)
- PLCB1 (phospholipase C beta 1)
- RPS12 (ribosomal protein S12)
- ASCC3 (activating signal cointegrator 1 complex subunit 3)
- DPH6 (diphthamine biosynthesis 6)
- GATA3 (GATA binding protein 3)
- TPST1 (tyrosylprotein sulfotransferase 1)
- TIMP2 (TIMP metallopeptidase inhibitor 2)
- MEIS2 (Meis homeobox 2)
- HSP90AA1 (heat shock protein 90 alpha family class A member 1)
- TCF7L2 (transcription factor 7 like 2)
- ZBTB20 (zinc finger and BTB domain containing 20)
- REV3L (REV3 like, DNA directed polymerase zeta catalytic subunit)
- STXBP4 (syntaxin binding protein 4)
- ARID5B (AT-rich interaction domain 5B)
- SYT1 (synaptotagmin 1)
- MAN1A1 (mannosidase alpha class 1A member 1)
- HILPDA (hypoxia inducible lipid droplet associated)
- SLIT2 (slit guidance ligand 2)
- TMTC2 (transmembrane O-mannosyltransferase targeting cadherins 2)
- GREM2 (gremlin 2, DAN family BMP antagonist)
- RASSF8 (Ras association domain family member 8)
- EGR1 (early growth response 1)
- HOMER1 (homer scaffold protein 1)
- SIK2 (salt inducible kinase 2)
- ARIH1 (ariadne RBR E3 ubiquitin protein ligase 1)
- NR4A3 (nuclear receptor subfamily 4 group A member 3)
- CALD1 (caldesmon 1)
- RPLP0 (ribosomal protein lateral stalk subunit P0)
- CHD9 (chromodomain helicase DNA binding protein 9)
- NFKB1 (nuclear factor kappa B subunit 1)
- STK38L (serine/threonine kinase 38 like)
- MDM2 (MDM2 proto-oncogene)
- FMN1 (formin 1)
- RGS4 (regulator of G protein signaling 4)
- STAT3 (signal transducer and activator of transcription 3)
- HDX (highly divergent homeobox)
- NPAS2 (neuronal PAS domain protein 2)
- CADM2 (cell adhesion molecule 2)
- PCNX4 (pecanex 4)
- LOC102724023 (glutamine amidotransferase class 1 domain containing 3B)
- RAP1B (RAP1B, member of RAS oncogene family)
- PDLIM5 (PDZ and LIM domain 5)
- MPG (N-methylpurine DNA glycosylase)
- MYO1E (myosin IE)
- DUSP10 (dual specificity phosphatase 10)
- MACROD2 (mono-ADP ribosylhydrolase 2)
- UBAP2 (ubiquitin associated protein 2)
- TTC17 (tetratricopeptide repeat domain 17)
- PCDH17 (protocadherin 17)
- NFKBIZ (NFKB inhibitor zeta)
- CDH10 (cadherin 10)
- BAZ2B (bromodomain adjacent to zinc finger domain 2B)
- ATM (ATM serine/threonine kinase)
- MBTD1 (mbt domain containing 1)
- ATP10D (ATPase phospholipid transporting 10D (putative))
- HSP90AB1 (heat shock protein 90 alpha family class B member 1)
- RPL31 (ribosomal protein L31)
- FOSB (FosB proto-oncogene, AP-1 transcription factor subunit)
- DDX18 (DEAD-box helicase 18)
- NRIP1 (nuclear receptor interacting protein 1)
- CTNND1 (catenin delta 1)
- INTS6 (integrator complex subunit 6)
- ITGA1 (integrin subunit alpha 1)
- KCNT2 (potassium sodium-activated channel subfamily T member 2)
- TMEM87A (transmembrane protein 87A)
- ADAMTS1 (ADAM metallopeptidase with thrombospondin type 1 motif 1)
- RPS6KA3 (ribosomal protein S6 kinase A3)
- FAM13A (family with sequence similarity 13 member A)
- PALLD (palladin, cytoskeletal associated protein)
- DGKH (diacylglycerol kinase eta)
- SETBP1 (SET binding protein 1)
- PPP4R3B (protein phosphatase 4 regulatory subunit 3B)
- REST (RE1 silencing transcription factor)
- FER (FER tyrosine kinase)
- ZMAT3 (zinc finger matrin-type 3)
- PCDH7 (protocadherin 7)
- SCFD1 (sec1 family domain containing 1)
- LRRFIP1 (LRR binding FLII interacting protein 1)
- PRRC2C (proline rich coiled-coil 2C)
- ATF4 (activating transcription factor 4)

Decreased expression (100):
IGF2 DDX1 PTMA NRG1 COL3A1 COL1A1 NALF1 LPIN1 THSD4 DDX5 AHNAK SMURF2 RBMS3 DNAJC5 LRFN5 GULP1 ACSL3 TMSB10 GPC5 NAMPT HMGB2 HIF1A RPS24 AUTS2 UBR5
UBC LIMCH1 DIAPH2 RPS27A PGK1 NUCKS1 GNAQ WDR45B RPL19 CRH CDH13 PLAT CANX RPL35A SSBP2 COL6A1 NPM1 PABPC1 MACF1 ARID4B RAD21 RHOA KDM3A SPAG9 BMPR2
PRKCA EIF4A1 SREBF2 KCNQ5 CTNNA1 NF1 COL18A1 PSD3 ZC3H11A PTPRG CTNNB1 PACS1 MAP3K2 DYNC1H1 ATXN10 SRPK2 SRSF1 DTNA MYH9 PRKAR1A APP HIP1 MED13L IGF2BP2 HNRNPU
BICD1 LCORL FN1 SETD5 RPL7A ROBO2 SLC39A11 AOPEP ACACA WAC CADM1 RHEB TFG ACTN4 CBFB MAP4 RBM39 ZMYM2 RPS16 CEP95 ZFAND3 MSI2 SET YWHAZ HELZ
